# Pre-Leukemic Carrying Nrasg12D Tet2 GSE97640 1

Organism: Mus musculus
Source: Enrichr library RNAseq Automatic GEO Signatures Mouse
Set type: genes differentially expressed between conditions of a GEO RNA-seq study

Up-regulated or higher (250):
1700001J03Rik, 2610524H06Rik, 4930526A20Rik, 9130008F23Rik, Abca5, Abcb1b, Abcc10, Adgrb2, Adgrg1, Adora1, Afp, Agrn, Ahcyl1, Akna, Akr1b1, Ank, Ap4e1, Ap5z1, Apc2, Arfip2, Arhgap39, Arrdc3, Asf1a, Atf7ip, Atg2b,
Atp6v1g2, B9d1, Bglap3, Bmerb1, Bnip5, Camk2n2, Casp4, Cbfa2t3, Ccdc122, Ccdc30, Cd247, Cd9, Cdh11, Cdip1, Cep162, Cep57l1, Cep68, Chrng, Churc1, Cmas, Crbn, Csnk1e, Dclk2, Dcps, Dipk1b,
Dis3l2, Dnaaf3, Dnah2, E030018B13Rik, E2f6, E4f1, Eef2, Efcab14, Eif4ebp1, Eif4ebp3, Ercc5, Ess2, Exph5, Fam174c, Fbxl18, Fbxo28, Fgf11, Fgr, Flrt3, Flt3, Fzd5, G530012D18Rik, Gbp2b, Gimap4, Gje1,
Glt8d2, Gm10273, GM10702, Gm10819, Gm12079, Gm12188, Gm12258, Gm12385, Gm12693, Gm13296, Gm15371, Gm15727, Gm15988, Gm17131, Gm17228, Gm18294, Gm19026, Gm21778, GM21897, Gm2237, Gm26943, Gm28437, Gm28661, Gm42857, Gm42927,
Gm6254, Gm6311, Gm6563, Gm7008, Gm7887, Gm8051, Gm9794, GM9864, Grap2, Grhl3, Grk5, Grsf1, H1f1, Haus2, Htt, Ifi44l, Il18bp, Iqcb1, Irs3, Katna1, Klf10, Kmt2e, Lrrc51, Lrrc58, Lss,
Ly6m, Lztr1, Majin, Mesp2, Mib2, Mpzl2, Msantd4, mt-Nd3, mt-Nd5, Mtfr1l, Myh10, Nae1, Nat1, Ncor1, Nexn, Nsmce2, Odf2l, Omg, Orc2, Osbpl3, Pcdh7, Pcdhga1, Pcdhga4, Pclo, Pde6h,
Pdgfrb, Phlda1, Pigb, Pld1, Plp1, Pmel, Podxl, Polr2a, Ppp1cb, Ppp1r12b, Ppp2r2c, Ppp4r1l-ps, Prkcq, Pkd1, Prr11, Psme2b, Qpct, Rab28, Rbm34, Rpl15-ps3, Rps12-ps1, Rps12-ps3, Rps27a-ps2, Rps6ka1, Rps8-ps1,
Rrp1b, Runx1, Runx1t1, Scd3, Scn2b, Selenon, Sema4d, Senp6, Setd1b, Sir2l1, Slc16a2, Slc25a12, Slc26a9, Slc28a2, Slc48a1, Smco4, Smim14, Socs4, Sox30, Spink10, Sqor, Sra1, Srl, Synpo2, Tada2a,
Tango2, Tbl1xr1, Tbrg4, Tekt2, Polk, Tex22, Tmcc2, Tmed4, Tmem151a, Tmem215, Tmem69, Tmem80, Tns2, Tpm1, Tpm3-rs7, Trib1, Trim17, Trp53bp1, Trp53bp2, Tspan32, Ttbk2, Tti2, Tut4, Tvp23b, Txnip,
Txnrd2, U2surp, Uckl1, Uty, Vipr2, Vmn2r-ps20, Washc4, Wls, Wwtr1, Zbtb40, Zcchc18, Zfp229, Zfp280d, Zfp433, Zfp455, Zfp764, Zfp809, Zfp820, Zfp932, Zfp991, Zfp992, Zkscan2, Zranb1, Zup1, Zxdb

Down-regulated or lower (250):
2510002D24Rik, 4930447C04Rik, 4930562C15Rik, Abhd17c, Acadl, ADSS, Ahsa1, Aldh8a1, Arf1, Arhgap15, Arhgef18, Armcx6, Arpc3, Aspn, Atp1b3, Atp5pb, Atp5pd, B2m, Bbs9, BC002163, BC005624, Boll, Bzw1, Cacybp, Cand2,
Capns1, Cbarp, Cbfa2t2, Ccdc181, Ccdc38, Ccdc59, Cdc37, Cdk2, Cenpe, Chchd1, Chd1, Chmp1b, Cisd2, Clasp2, Cldn34c1, Clint1, Clip2, Creb3l4, Csnk1g1, Cstb, Ctla2a, Ctnna1, Ctnnbl1, Cxxc1, Cyb5a,
Cyp2d22, Cytip, Ddx42, Dhps, Dlgap4, Dnaja1, Ecel1, Echdc1, Ehd4, Eif1a, Ercc3, Erdr1x, Etf1, Etv6, Exosc7, Eya4, Fau-ps2, Fbl, Fbxo7, Fundc1, G3bp2, Gabarap, Gbp10, Gfod1, Glmn,
Gm10052, Gm10076, Gm10123, Gm10557, Gm12275, Gm12276, Gm12928, Gm13237, Gm13577, Gm14741, Gm15267, Gm15387, Gm15500, Gm18995, Gm2897, Gm38356, Gm45105, Gm5526, Gm5641, Gm7367, Gm7399, Gm7536, Gm8226, Gm8355, Gm9797,
Gm9843, Gmpr2, Gna14, Gorab, Gpx4, H2-Q6, H2ac6, Hif3a, Hk1, Hmgb2, Hmgcl, Hnrnpf, Homer2, Hprt1, Hsd3b7, Hspa4, Htra1, Hyou1, Iars2, Ido1, Ifi203-ps, Ifngr2, Ipo7, Irf7, Jtb,
Kdm6a, Klf12, Lamtor5, Loxl2, Map2k7, Mark2, Maz, Mgst3, Mob1a, Mob3c, Mplkipl1, Mrpl1, Mrpl18, Msn, Mtor, Myo19, Nckap1l, Ndst2, Ndufa9, Nop2, Nsrp1, Oxr1, Pbdc1, Pbxip1, Pcbp2,
Pcgf5, Pcnp, Pcnx4, Pcolce2, Pebp1, Phf5a, Pla2g6, Pllp, Pold1, Polr2c, Ppp1r16a, Ppp4r2, Prelid1, Prkag1, Psme1, Psme2, Ptma, Rab2a, Rack1, Ramac, Rap1b, Rbbp5, Rbm28, Reg1, Rexo1,
Sag, RP24-191C23.4, Rpe, Rpl15, Rpl17-ps5, Rpl17-ps8, Rpl26, Rpl36, Rpl36a, Rpl41, Rpl7l1, Rprd1a, Rps10, Rps24, Rps27a, Rps27rt, Rps5, Rps6, Rps7, Rps9, Rtl1, Sdhb, Selp, Septin10, Sgcb,
Sh2d5, Sh3tc1, Shfl, Slc10a3, Slc16a10, Slc16a12, Slc25a22, Slc25a25, Slc5a3, Smpd4, Snapc2, Snx30, Spag7, Srsf2, Stat1, Stat6, Tgm2, Tgtp1, Timm23, Tm9sf3, Tmem147, Tmem176a, Tmem254, Tmem81, Tmsb4x,
Tpgs2, Tpm3, Tra2b, Traf3ip2, Trappc3, Trim5, Tsc22d3, Tspan13, Tspo2, Tubgcp4, Tulp2, Ube2t, Ung, Vps25, Vps53, Vwc2, Wdr75, Wee1, Zbtb45, Zfp120, Zfp146, Zfp410, Zfp512b, Zscan18, Zscan21

Study: GSE97640
